LJP005 HS578T 24H-TGX-221-3.33
Homo sapiens, Enrichr library LINCS L1000 Chem Pert

Set type: genes differentially expressed after treatment with a drug or compound
Resource: https://clue.io/

Up-regulated or higher (42):
- PLAGL1 (PLAG1 like zinc finger 1)
- CTSB (cathepsin B)
- ISG15 (ISG15 ubiquitin like modifier)
- MT1E (metallothionein 1E)
- SCGB2A1 (secretoglobin family 2A member 1)
- HOXC6 (homeobox C6)
- TCF25 (TCF25 ribosome quality control complex subunit)
- CHGB (chromogranin B)
- TMEM47 (transmembrane protein 47)
- LDOC1 (LDOC1 regulator of NFKB signaling)
- COCH (cochlin)
- FOLR1 (folate receptor alpha)
- CST1 (cystatin SN)
- CRIP1 (cysteine rich protein 1)
- PAN2 (poly(A) specific ribonuclease subunit PAN2)
- PEX11A (peroxisomal biogenesis factor 11 alpha)
- IFITM1 (interferon induced transmembrane protein 1)
- TM4SF1 (transmembrane 4 L six family member 1)
- SPINK1 (serine peptidase inhibitor Kazal type 1)
- RHOV (ras homolog family member V)
- MXRA7 (matrix remodeling associated 7)
- CXCL2 (C-X-C motif chemokine ligand 2)
- EDN3 (endothelin 3)
- PRKCQ (protein kinase C theta)
- APOE (apolipoprotein E)
- MKNK2 (MAPK interacting serine/threonine kinase 2)
- TFF1 (trefoil factor 1)
- AQP1 (aquaporin 1 (Colton blood group))
- CYFIP2 (cytoplasmic FMR1 interacting protein 2)
- ALB (albumin)
- RGS5 (regulator of G protein signaling 5)
- UGT2B28 (UDP glucuronosyltransferase family 2 member B28)
- IFT20 (intraflagellar transport 20)
- NNMT (nicotinamide N-methyltransferase)
- RAMP1 (receptor activity modifying protein 1)
- CCL21 (C-C motif chemokine ligand 21)
- PRAME (PRAME nuclear receptor transcriptional regulator)
- IFI6 (interferon alpha inducible protein 6)
- PDCD4 (programmed cell death 4)
- PCK1 (phosphoenolpyruvate carboxykinase 1)
- CDKN1C (cyclin dependent kinase inhibitor 1C)
- GUSBP3 (GUSB pseudogene 3)

Down-regulated or lower (50):
- EGFR (epidermal growth factor receptor)
- DBF4 (DBF4-CDC7 kinase regulatory subunit)
- STIP1 (stress induced phosphoprotein 1)
- CCNA2 (cyclin A2)
- LAMA3 (laminin subunit alpha 3)
- NOL3 (nucleolar protein 3)
- ALOX5 (arachidonate 5-lipoxygenase)
- MAD2L1 (mitotic arrest deficient 2 like 1)
- ATP1B1 (ATPase Na+/K+ transporting subunit beta 1)
- AQP3 (aquaporin 3 (Gill blood group))
- ALOX5AP (arachidonate 5-lipoxygenase activating protein)
- NEFH (neurofilament heavy chain)
- AK1 (adenylate kinase 1)
- UBE3B (ubiquitin protein ligase E3B)
- CYP1B1 (cytochrome P450 family 1 subfamily B member 1)
- SNX7 (sorting nexin 7)
- ZEB1 (zinc finger E-box binding homeobox 1)
- FCER1A (Fc epsilon receptor Ia)
- G0S2 (G0/G1 switch 2)
- MET (MET proto-oncogene, receptor tyrosine kinase)
- MCM3 (minichromosome maintenance complex component 3)
- RAD51AP1 (RAD51 associated protein 1)
- SLC5A6 (solute carrier family 5 member 6)
- PBX3 (PBX homeobox 3)
- CIT (citron rho-interacting serine/threonine kinase)
- FEN1 (flap structure-specific endonuclease 1)
- KAZN (kazrin, periplakin interacting protein)
- UGCG (UDP-glucose ceramide glucosyltransferase)
- ETV1 (ETS variant transcription factor 1)
- NRIP1 (nuclear receptor interacting protein 1)
- NREP (neuronal regeneration related protein)
- MME (membrane metalloendopeptidase)
- CENPU (centromere protein U)
- PSMD10 (proteasome 26S subunit, non-ATPase 10)
- ATAD2 (ATPase family AAA domain containing 2)
- NDC80 (NDC80 kinetochore complex component)
- DENND1B (DENN domain containing 1B)
- TFRC (transferrin receptor)
- DEFA4 (defensin alpha 4)
- NAMPT (nicotinamide phosphoribosyltransferase)
- SLPI (secretory leukocyte peptidase inhibitor)
- CREB1 (cAMP responsive element binding protein 1)
- MCM10 (minichromosome maintenance 10 replication initiation factor)
- AURKB (aurora kinase B)
- LTF (lactotransferrin)
- EFEMP1 (EGF-like fibulin extracellular matrix protein 1)
- MMP10 (matrix metallopeptidase 10)
- IL1RN (interleukin 1 receptor antagonist)
- CAP2 (cyclase associated actin cytoskeleton regulatory protein 2)
- P3H2 (prolyl 3-hydroxylase 2)
